Organism: Homo sapiens
Source: Enrichr library LINCS L1000 Chem Pert
Set type: genes differentially expressed after treatment with a drug or compound
Resource: https://clue.io/

Up-regulated or higher (37):
AAGAB, ADCK2, ADH5, AURKA, BMP8A, BRD3OS, BSPRY, CEP135, DICER1, DNASE2, EID1, EML3, HSP90B1, HSPH1, ID4, IGHM, ITGB4, KLHL21, LOXL1, LPCAT4, MBNL2, MELK, NEU2, NREP, PHC1,
PKLR, PTK2B, RFX1, RITA1, RRN3, SMYD3, STIMATE, TALDO1, TANC2, TMEM258, UBE3B, ZNF586

Down-regulated or lower (17):
ACOX3, ADAMTS7, AMPH, ARFIP1, CALU, CD84, CTNNA1, GABBR2, GPRASP3, GSTZ1, H4C4, LDLR, LMO4, NOSIP, SESN1, SMNDC1, UBR5

Set: CPC013 MCF7 6H-BRD-K58900438-10.0
